BRD-K36111748
Homo sapiens, Harmonizome dataset LINCS L1000 CMAP Chemical Perturbation Consensus Signatures

Set type: small molecule perturbation
Association: gene-small molecule associations by differential expression of gene following small molecule perturbation
Measurement: gene expression by L1000 assay

Increased expression (188):
GALNT12, TRMT2B, CA8, MSRA, SCAF4, LRP2, GRIA2, SLC16A6, PSD3, NPL, MGAT4A, ACO1, ARSB, TXNRD3, REPS1, CATSPERB, RPL23AP32, FMOD, KLRC3, SLC22A6, TCIM, HGSNAT, TGFA, TCTN1, ASAH1,
CCNJ, MAPK10, MCM9, ANKMY2, CTSK, SLC26A10P, FMO1, DAB2, UCHL1, TOX3, ATP8B4, FASLG, ACP5, CCDC71, SF3B5, LITAF, IKBKE, DCP1A, SCIN, TREM2, APOE, DSCR4, LAMA1, SNTB2, ZNF280A,
NFS1, SLC12A3, STK39, SMO, ATG14, TGFBR3, CPQ, ABHD18, SLC4A4, SLC13A1, GJA4, CD160, MERTK, SLC61A1, COQ7, ZNF518A, SLC16A4, PIK3IP1, ADAMTS9, MYLIP, DHRS2, SALL2, ZNF43, IFT52, ETNK1,
ACP6, TULP3, OR2B6, SFRP1, CCL17, RHPN1-AS1, SLC9A5, ITPR1, SLC22A5, NOX4, ABCB7, CREBZF, BBS4, CAMP, ADGRL3, OSBPL1A, METTL17, ACSF2, MITF, G6PC2, ERCC3, NDUFA1, TMEM255A, CD83, DIP2C,
DCSTAMP, ARMCX6, CTSC, LRP5L, MSANTD2, BCO1, CIB1, NEIL3, NCAPH, FGD6, KLRK1, KIR3DL1, ME3, TEX15, SLC16A10, PIERCE1, COL9A3, ANKRD49, EGOT, PIK3C2B, SOD1, TEX10, SIM1, SPIN2A, THSD7A,
NRN1, ZNF267, A2M, KCNE4, CEP152, NR1H3, NINL, USP11, NOD1, ZNF273, RETREG1, RAD51AP1, MXRA8, MPC2, ADAMDEC1, SULT1A2, PLGRKT, CPE, RBBP7, SLC22A2, FGF2, MED17, ING4, SH3BGRL, PTER,
WEE1, CPEB1, HNRNPA1, CERS4, CRTAM, TNMD, ADORA3, SLC38A6, TMEM135, PYHIN1, COMT, FAR2, GLCE, NME5, CCDC30, GLA, NALF2, SLAMF8, FAM120C, KLHL22, CDKN2C, KLRG1, NDUFB11, H2BC3, ATP5MG,
MAPK13, MINPP1, ZNF107, SLC25A40, ELSPBP1, NEIL1, MS4A3, NDN, OR7C2, TMEM254, EVC, FGF1, RFX5

Decreased expression (258):
ATG3, ASCC3, PRKACA, SARS1, FUT1, MEST, NR1H2, C4BPB, INSL3, ANGPTL8, HSPB3, PACS1, CBS, APCS, FAM30A, ZBTB18, F2, PRMT2IP, TCP11L1, GADD45A, PON1, UFM1, APOBEC3A, MED20, LILRA1,
CYP2D7, TES, ALOXE3, VTN, TFAP2A, ADAM19, APOA1, F9, FRS3, CFHR4, AMIGO2, KLK10, TMPRSS4, C8B, ZNF79, EFCAB14, AGXT, ELAVL2, PDHA2, HPR, FOXA2, CTNNA3, LRRC8D, PEA15, HOXC13,
TNNT1, SERPINC1, CNPY3, CBX2, UBE2J1, C8G, APOC3, EHBP1L1, CELP, C8A, PVR, C6, NID1, STRN4, MAPRE3, CNOT3, ATP8A2, SOCS7, SLC43A3, IL36G, KNG1, SEC14L1, GAS8-AS1, ITIH1, BAAT,
PID1, CTSD, PPP2R5B, CALB1, SLC13A4, CYP3A7, WIZ, ALPP, ODF1, RTN2, TBXAS1, GATA4, APOBEC2, RARG, TTR, SRY, CPN2, NR1I3, C4BPA, GLRA2, HAO1, ATRNL1, TNFRSF4, SHISAL1, CHST15,
ADH5, TNP1, FBXW2, INHBB, PTPN14, GCNT4, SLC1A5, GABRA3, KLHDC3, HTR2A, ZPR1, CCNE1, DNAJB5, BCAT2, MRPS10, SERPINA10, DOK4, SPOUT1, PMS2P4, CLPB, CTSF, BRMS1, SCARB1, ADH1A, ALCAM,
HNRNPH3, AICDA, CALY, STK10, CDC42EP3, MAP2, IL4R, TDO2, SLC6A1, NRG1, PHLDA2, REEP1, SPANXD, DSG3, PPP6R2, CTAG2, CPTP, EIF2B2, PNPLA6, CFHR5, ACTN3, RGS3, AREG, PDGFA, PWWP3A,
ZYX, PEX5L, MZB1, LILRB2, ST7L, SLC35A5, MROH7, ABHD8, PKN1, MXD1, PROSER1, SMYD3, ASGR2, UGT2B15, PTGER2, RARA, CDK9, STX11, CR1, AKR1C4, GCDH, HMGCL, CYP4F11, CDH18, CRP,
PLEKHO1, TXNL4B, DCAF15, NAPA, GTF3C5, KHDRBS2, GAB2, FGF21, MTSS2, ZNF132, TNNC1, CFHR2, UBQLN3, VNN2, LDHA, MAP3K11, NDOR1, COLEC11, AADAC, CDV3, HOXD3, PLAAT3, DOCK6, FTH1, CPB2,
TRMT1, SEMA3C, PRR15L, TCP11, MBL2, POPDC3, PLXNB2, STK4, SYT13, FETUB, OXT, CETN3, ASGR1, PRKCI, MKKS, SLC10A1, RSPH6A, SIGMAR1, H2AZ2, PSMD5, VGLL3, TOLLIP, STK17B, CHRM3, TTLL12,
PROC, EXTL3, KCNK5, AQP9, SPMAP2, AGGF1, CASKIN2, ZIM2, HEPH, ZBED2, MISP, SH3BP4, DYSF, GABRR1, STXBP5L, NDST1, CALCR, FHOD3, OR2H1, NOTCH1, PTP4A3, R3HDM4, CHAC1, POU3F3, ACSL1,
TFR2, DAGLA, UBE3B, PDXK, LGALS14, SERBP1, KCNQ1, ST6GAL1
